# Melanomas Pre Mapki Treatment GSE75313 4

Organism: Mus musculus
Source: Enrichr library RNAseq Automatic GEO Signatures Mouse
Set type: genes differentially expressed between conditions of a GEO RNA-seq study

Up-regulated or higher (250):
Egr2, Glipr1, Gramd1a, Ppme1, Klf10, Tulp3, Gramd4, Areg, Ubald2, Pla2g7, Dusp9, Dusp5, Asap2, Golt1b, Ggcx, Baiap2l1, Csnk2a1-ps3, Klhl1, Stx1b, Slc22a15, Atp6v0a2, Il10, Eif2s3y, Klf5, Fcrlb,
Mllt11, Sec24b, Plaur, Itgb3, St3gal5, S100a16, Ywhag, Usb1, Jmjd6, P4ha1, Hoxc10, Cxxc5, Plekhg5, Ptprn, Bcl10, Mob3a, Prkacb, Slc25a25, Slc16a1, St6galnac2, Ets2, Pdlim4, Mink1, Specc1, Sdc1,
Sft2d1, Efnb1, Mboat7, Clip2, Itgb1, Prkar1b, Ednra, Hbegf, Ccm2, Zfp703, Shc2, Sh2b3, Pear1, Necap1, Ak4, Gtf2e2, Wnt11, Enox1, Tfpi2, Slc20a1, Smg6, Chst8, Uckl1, Cd300lb, Egr3,
Tecpr1, Xbp1, Tlnrd1, Strip1, Wfs1, Sipa1l2, Kdelr3, Tmf1, Kdm5b, Ndst3, Col7a1, Gdi1, B4galt5, Pthlh, Gm8203, Phlda2, Tcim, Kcnj12, Zswim4, Kcnk3, Tbc1d10a, Plk3, Yipf5, Prrc1, Pip5k1a,
Mmp28, Eml5, Odaph, Suco, Arhgef7, Nid1, Slc25a37, Bean1, Fance, Emilin2, Foxs1, Dusp6, Eml2, Tmem185b, Ivns1abp, Acsbg1, Cdyl2, Creb3l2, Rusc2, Dlg4, Dtx2, Spty2d1, Ppp1r18, Etv4, Bmp1,
Smox, S1pr2, Fstl3, Tada1, Krt76, Rab31, Plscr1, Arhgap6, Rps13-ps1, Stc1, Ap5z1, Antxr2, Cnksr3, Dnai3, Parp8, Prag1, Zswim6, Tpcn1, Pja1, Sall1, Il33, Adprh, P3h1, Gm13331, Map2k1,
Sema7a, Csnk1e, Zdhhc18, Cgref1, Eaf1, Kdm6b, Acsl6, Dll1, Cdk17, Vasp, Soat1, Colgalt1, Rab6b, Pdlim7, Sdcbp, Csnk1g3, Cpe, Synj2, Fgd6, Pomgnt1, Plat, Btg2, Dusp4, Nkain1, Ifngr2,
Prlhr, Dip2a, Wtip, Gprc5a, Kctd13, Cbarp, Fam78b, Brsk1, Scg2, Itga2, Itpripl2, Lum, Vmp1, Cdkn1a, Atg16l1, Serpinh1, Tmem184b, Angptl4, Nt5dc3, Scml4, Gnb4, Plekhb2, Atp6v1h, Clk3, Pvr,
Sin3b, Zwint, Sema4c, Wnt7b, Pnck, Ube2o, Zbtb10, Abhd4, Prkg2, Cd82, Fxr2, Schip1, Stbd1, Ass1, Cnnm4, Ggct, Slc35a2, Rab15, Tle3, Col6a3, Map4k3, Gm4149, Ndfip1, Begain, Pcdhgc5,
Mpzl1, Sik1, Fhdc1, Adamts16, Sema4b, Ppard, Pofut2, Mdga1, Lasp1, Csn3, Arap3, Socs2, Itga6, Flt1, Preb, Mier2, Klrb1a, Pxdc1, Brpf1, Elmo2, Unc5b, Abtb2, Blcap, Phlda1, Hc

Down-regulated or lower (250):
4930522L14Rik, 5730409E04Rik, A930004D18Rik, Adamts5, Adi1, Ak3, Alas2, Aldh1a1, Amot, Amph, Apod, Apol11b, Arhgef3, Armc10, Arxes1, Aspa, Atl3, B3galt1, BC064078, Bcap29, Brdt, Caps2, Cbr4, Ccdc191, Cd3e,
Cd8a, Cd8b1, Cdc14a, Cdca7l, Cdh26, Cdkl5, Cdkn2c, Celf2, Cep15, Cep250, Chpt1, Cirsr, Cldn1, Cox20, Crocc2, Ctxnd1, Cyp2c55, Cyp2j9, D2hgdh, Daam1, Dek, Dipk1a, Dnph1, E2f2, Emc2,
Emx2, Eomes, Nbl1, Epb41l3, Epb41l4a, Epb41l4b, Ephb4, Evc, Eya1, Eya4, Fam149a, Fam237b, Fat4, Fgf14, Fgf7, Fign, Flvcr1, Fmn1, Fn3krp, Foxo3, Frk, Fzd4, Gas1, Gatc, Gdpd2,
Ggh, Gins3, Gkap1, Gli3, GM10717, GM10719, Gm12895, Gm12896, Gm15387, Gm16464, Gm28438, Gm4631, Gm9949, GM9987, Gnao1, Gng7, Gpr161, Gprasp2, Gps2, Greb1l, Gria4, Guf1, Gvin-ps6, Gypa, Hba-a1,
Hba-a2, Hbb-bs, Hbb-bt, Hmgb3, Hoxa7, Hoxd9, Hsd11b1, Htatsf1, Ide, Iftap, Il6ra, Ildr1, Ipo13, Irak1bp1, Irs2, Itpripl1, Jade2, Kank2, Kctd12b, Kif13a, Kif16b, Kitl, Lancl2, Larp7, Lars2,
Lgalsl, Lgr4, Lig1, Lratd2, Lurap1l, Ly75, Macroh2a2, Masp1, Mbnl1, Mc2r, Mcc, Mccc2, Mef2c, Meis2, Mmp16, Mn1, Mtmr4, Mtss2, Mylip, Myo6, Nacc2, Nek7, Nexn, Nfia, Nfib,
Nfix, Nol4, Nova1, Npr1, Nr1d2, Nuak1, Nudt1, Numa1, Oard1, Ophn1, Osr1, Otud1, Oxct1, Pawr, Pbx1, Pcdh9, Pclaf, Pcmtd1, Pcmtd2, Pdcd4, Pdzrn3, Phactr1, Phactr2, Phldb3, Pik3r1,
Plcb4, Plxna2, Ppig, Ppp2r3a, Prickle2, Prkd1, Prr16, Psg16, Ptma, Rab11fip2, Rab32, Rai2, Rasl11b, Rbbp9, Rbpms, Rdh10, Resf1, Rftn2, Rnf152, Ro60, RP23-402O17.1, Rpap1, Rps27rt, Rsrc1, Rtkn2,
Rtl9, Scrn1, Sertad4, Sesn1, Sh3rf3, Skida1, Slc16a2, Slc4a1, Snapc5, Snca, Sned1, Sorbs3, Spry3, Spta1, Sptssa, Stard9, Steap4, Synpo2, Tbc1d4, Tbl1xr1, Tcf7l2, Tef, Tent5b, Tfdp2, Tgfbr3,
Themis, Thrb, Tmem126b, Tmem64, Tnrc6b, Trim56, Trp53inp1, Tsc22d3, Tspan15, Ubash3a, Upf3b, Vash2, Vipr2, Vmn1r43, Wdr5b, Wnt10b, Wnt5a, Ypel1, Zbtb20, Zfand1, Zfhx4, Zfp1008, Zfp30, Zfp827, Zfpm2

Study: GSE75313
